# CPC019 MCF7 6H-BRD-K37043259-10.0

Organism: Homo sapiens
Source: Enrichr library LINCS L1000 Chem Pert
Set type: genes differentially expressed after treatment with a drug or compound
Resource: https://clue.io/

Up-regulated or higher (108):
- ABR (ABR activator of RhoGEF and GTPase)
- ACTL7A (actin like 7A)
- ADAR (adenosine deaminase RNA specific)
- ADGRG1 (adhesion G protein-coupled receptor G1)
- ADH5 (alcohol dehydrogenase 5 (class III), chi polypeptide)
- AHR (aryl hydrocarbon receptor)
- AK2 (adenylate kinase 2)
- ALG12 (ALG12 alpha-1,6-mannosyltransferase)
- ALPG (alkaline phosphatase, germ cell)
- ANGEL2 (angel homolog 2)
- ANGPT2 (angiopoietin 2)
- AOX1 (aldehyde oxidase 1)
- AP1S2 (adaptor related protein complex 1 subunit sigma 2)
- APOE (apolipoprotein E)
- ARHGEF6 (Rac/Cdc42 guanine nucleotide exchange factor 6)
- ARID4B (AT-rich interaction domain 4B)
- ATN1 (atrophin 1)
- AURKA (aurora kinase A)
- BRD3OS (BRD3 opposite strand)
- CALCRL (calcitonin receptor like receptor)
- CAPN1 (calpain 1)
- CAPRIN1 (cell cycle associated protein 1)
- CARMIL1 (capping protein regulator and myosin 1 linker 1)
- CCDC144A (coiled-coil domain containing 144A)
- CD93 (CD93 molecule)
- CEP170 (centrosomal protein 170)
- CFAP68 (cilia and flagella associated protein 68)
- CHAC1 (ChaC glutathione specific gamma-glutamylcyclotransferase 1)
- CLCA2 (chloride channel accessory 2)
- CLN5 (CLN5 lysosomal BMP synthase)
- COQ8A (coenzyme Q8A)
- CRYGB (crystallin gamma B)
- CRYGC (crystallin gamma C)
- CUL4B (cullin 4B)
- CYLD (CYLD lysine 63 deubiquitinase)
- DDX28 (DEAD-box helicase 28)
- DKFZP434A062 (uncharacterized LOC26102)
- DTNA (dystrobrevin alpha)
- EHMT1 (euchromatic histone lysine methyltransferase 1)
- ERG (ETS transcription factor ERG)
- FAM50A (family with sequence similarity 50 member A)
- FBXO21 (F-box protein 21)
- FSHB (follicle stimulating hormone subunit beta)
- FUBP1 (far upstream element binding protein 1)
- GAPDH (glyceraldehyde-3-phosphate dehydrogenase)
- GAR1 (GAR1 ribonucleoprotein)
- GCLC (glutamate-cysteine ligase catalytic subunit)
- GJB3 (gap junction protein beta 3)
- GPRASP3 (G protein-coupled receptor associated sorting protein family member 3)
- GTPBP8 (GTP binding protein 8)
- GYS1 (glycogen synthase 1)
- HAVCR1 (hepatitis A virus cellular receptor 1)
- HSD17B11 (hydroxysteroid 17-beta dehydrogenase 11)
- HTR3A (5-hydroxytryptamine receptor 3A)
- HTR5A (5-hydroxytryptamine receptor 5A)
- HUNK (hormonally up-regulated Neu-associated kinase)
- HUS1 (HUS1 checkpoint clamp component)
- ID4 (inhibitor of DNA binding 4)
- IFI44L (interferon induced protein 44 like)
- IGF1R (insulin like growth factor 1 receptor)
- IGHM (immunoglobulin heavy constant mu)
- IL20RA (interleukin 20 receptor subunit alpha)
- IL22RA1 (interleukin 22 receptor subunit alpha 1)
- IMPG1 (interphotoreceptor matrix proteoglycan 1)
- INTS9 (integrator complex subunit 9)
- IPO9 (importin 9)
- ITCH (itchy E3 ubiquitin protein ligase)
- ITGA4 (integrin subunit alpha 4)
- ITGA8 (integrin subunit alpha 8)
- ITGB4 (integrin subunit beta 4)
- JAG2 (jagged canonical Notch ligand 2)
- KAT8 (lysine acetyltransferase 8)
- KNG1 (kininogen 1)
- LAMP2 (lysosome associated membrane protein 2)
- LAPTM5 (lysosomal protein transmembrane 5)
- LDLRAP1 (low density lipoprotein receptor adaptor protein 1)
- LSM14A (LSM14A mRNA processing body assembly factor)
- MAGEB2 (MAGE family member B2)
- MARS1 (methionyl-tRNA synthetase 1)
- MIF (macrophage migration inhibitory factor)
- MLN (motilin)
- MPP3 (MAGUK p55 scaffold protein 3)
- MTCL1 (microtubule crosslinking factor 1)
- NCOA1 (nuclear receptor coactivator 1)
- NCR1 (natural cytotoxicity triggering receptor 1)
- NPRL3 (NPR3 like, GATOR1 complex subunit)
- P2RY2 (purinergic receptor P2Y2)
- PLS1 (plastin 1)
- PPP2R5D (protein phosphatase 2 regulatory subunit B'delta)
- PRKCI (protein kinase C iota)
- PRPF4 (pre-mRNA splicing tri-snRNP complex factor PRPF4)
- PRR14 (proline rich 14)
- PSG1 (pregnancy specific beta-1-glycoprotein 1)
- PSMB10 (proteasome 20S subunit beta 10)
- PTK2B (protein tyrosine kinase 2 beta)
- PWP1 (PWP1 homolog, endonuclein)
- RELB (RELB proto-oncogene, NF-kB subunit)
- SLC27A3 (solute carrier family 27 member 3)
- SOS2 (SOS Ras/Rho guanine nucleotide exchange factor 2)
- TBC1D1 (TBC1 domain family member 1)
- TDRD3 (tudor domain containing 3)
- TEX41 (testis expressed 41)
- XK (X-linked Kx blood group antigen, Kell and VPS13A binding protein)
- YME1L1 (YME1 like 1 ATPase)
- ZNF407 (zinc finger protein 407)
- ZNF821 (zinc finger protein 821)
- ZNF83 (zinc finger protein 83)
- ZNF862 (zinc finger protein 862)

Down-regulated or lower (36):
- PLXNA1 (plexin A1)
- ATP2B2 (ATPase plasma membrane Ca2+ transporting 2)
- CD7 (CD7 molecule)
- CCN2 (cellular communication network factor 2)
- FN1 (fibronectin 1)
- ZNHIT3 (zinc finger HIT-type containing 3)
- NOSIP (nitric oxide synthase interacting protein)
- ZNF783 (zinc finger protein 783)
- FKBP4 (FKBP prolyl isomerase 4)
- STAT3 (signal transducer and activator of transcription 3)
- EPHA7 (EPH receptor A7)
- RFX1 (regulatory factor X1)
- APC2 (APC regulator of Wnt signaling pathway 2)
- B3GNT1
- SLC38A7 (solute carrier family 38 member 7)
- PPAN (peter pan homolog)
- ZNHIT6 (zinc finger HIT-type containing 6)
- CHI3L1 (chitinase 3 like 1)
- ZSCAN16 (zinc finger and SCAN domain containing 16)
- ZSCAN12 (zinc finger and SCAN domain containing 12)
- FOXD3 (forkhead box D3)
- DKC1 (dyskerin pseudouridine synthase 1)
- DIPK2B (divergent protein kinase domain 2B)
- ZNHIT2 (zinc finger HIT-type containing 2)
- SLC22A1 (solute carrier family 22 member 1)
- ATP6V1E1 (ATPase H+ transporting V1 subunit E1)
- PLXDC1 (plexin domain containing 1)
- HEG1 (heart development protein with EGF like domains 1)
- GULP1 (GULP PTB domain containing engulfment adaptor 1)
- ZNF787 (zinc finger protein 787)
- ZNF79 (zinc finger protein 79)
- ARFIP1 (ARF interacting protein 1)
- RPL31 (ribosomal protein L31)
- LPGAT1 (lysophosphatidylglycerol acyltransferase 1)
- ZYX (zyxin)
- B3GALT2 (beta-1,3-galactosyltransferase 2)
